Organism: Homo sapiens
Source: Enrichr library LINCS L1000 Chem Pert
Set type: genes differentially expressed after treatment with a drug or compound
Resource: https://clue.io/

Up-regulated or higher (64):
- ABAT (4-aminobutyrate aminotransferase)
- AFF1 (ALF transcription elongation factor 1)
- AHSA1 (activator of HSP90 ATPase activity 1)
- AKAP8L (A-kinase anchoring protein 8 like)
- AKR1C1 (aldo-keto reductase family 1 member C1)
- AKR1C2 (aldo-keto reductase family 1 member C2)
- AKR1C3 (aldo-keto reductase family 1 member C3)
- ALCAM (activated leukocyte cell adhesion molecule)
- ASS1 (argininosuccinate synthase 1)
- AUTS2 (activator of transcription and developmental regulator AUTS2)
- AZGP1 (alpha-2-glycoprotein 1, zinc-binding)
- BAG3 (BAG cochaperone 3)
- CLU (clusterin)
- COL4A5 (collagen type IV alpha 5 chain)
- CRABP1 (cellular retinoic acid binding protein 1)
- DDC (dopa decarboxylase)
- DNAJB1 (DnaJ heat shock protein family (Hsp40) member B1)
- FAM171A1 (family with sequence similarity 171 member A1)
- FKBP14 (FKBP prolyl isomerase 14)
- FTH1 (ferritin heavy chain 1)
- GATA3 (GATA binding protein 3)
- GCLM (glutamate-cysteine ligase modifier subunit)
- GPX2 (glutathione peroxidase 2)
- GPX3 (glutathione peroxidase 3)
- H2AC6 (H2A clustered histone 6)
- HMOX1 (heme oxygenase 1)
- HSP90B1 (heat shock protein 90 beta family member 1)
- HSPA8 (heat shock protein family A (Hsp70) member 8)
- HSPB8 (heat shock protein family B (small) member 8)
- HSPD1 (heat shock protein family D (Hsp60) member 1)
- HSPH1 (heat shock protein family H (Hsp110) member 1)
- MAOA (monoamine oxidase A)
- MAP1A (microtubule associated protein 1A)
- ME1 (malic enzyme 1)
- MEIS2 (Meis homeobox 2)
- MMP3 (matrix metallopeptidase 3)
- MSMO1 (methylsterol monooxygenase 1)
- NQO1 (NAD(P)H quinone dehydrogenase 1)
- NRCAM (neuronal cell adhesion molecule)
- P4HA2 (prolyl 4-hydroxylase subunit alpha 2)
- PCDH9 (protocadherin 9)
- PCYOX1 (prenylcysteine oxidase 1)
- PENK (proenkephalin)
- PIK3R3 (phosphoinositide-3-kinase regulatory subunit 3)
- PIR (pirin)
- PITRM1 (pitrilysin metallopeptidase 1)
- PLCB4 (phospholipase C beta 4)
- PSAP (prosaposin)
- QPRT (quinolinate phosphoribosyltransferase)
- RCN1 (reticulocalbin 1)
- RYBP (RING1 and YY1 binding protein)
- SCD (stearoyl-CoA desaturase)
- SLC11A2 (solute carrier family 11 member 2)
- SORD (sorbitol dehydrogenase)
- SPP1 (secreted phosphoprotein 1)
- ST13 (ST13 Hsp70 interacting protein)
- STMN2 (stathmin 2)
- STOM (stomatin)
- TFDP2 (transcription factor Dp-2)
- TKT (transketolase)
- UCHL1 (ubiquitin C-terminal hydrolase L1)
- UGDH (UDP-glucose 6-dehydrogenase)
- VWF (von Willebrand factor)
- ZNF91 (zinc finger protein 91)

Down-regulated or lower (101):
- A2M (alpha-2-macroglobulin)
- AKAP12 (A-kinase anchoring protein 12)
- AMIGO2 (adhesion molecule with Ig like domain 2)
- ARL4C (ARF like GTPase 4C)
- ASF1B (anti-silencing function 1B histone chaperone)
- BHLHE40 (basic helix-loop-helix family member e40)
- BRCA1 (BRCA1 DNA repair associated)
- CAPN2 (calpain 2)
- CCL2 (C-C motif chemokine ligand 2)
- CCNE2 (cyclin E2)
- CD302 (CD302 molecule)
- CD9 (CD9 molecule)
- CDC45 (cell division cycle 45)
- CDC7 (cell division cycle 7)
- CDCA4 (cell division cycle associated 4)
- CDK14 (cyclin dependent kinase 14)
- CDK2 (cyclin dependent kinase 2)
- CDKN1A (cyclin dependent kinase inhibitor 1A)
- CENPU (centromere protein U)
- CKLF (chemokine like factor)
- CSTA (cystatin A)
- CTSE (cathepsin E)
- CXCL2 (C-X-C motif chemokine ligand 2)
- DHFR (dihydrofolate reductase)
- DNMT1 (DNA methyltransferase 1)
- DPYSL2 (dihydropyrimidinase like 2)
- DTL (denticleless E3 ubiquitin protein ligase adapter)
- DUSP4 (dual specificity phosphatase 4)
- DUSP6 (dual specificity phosphatase 6)
- DUT (deoxyuridine triphosphatase)
- EDNRA (endothelin receptor type A)
- EMP1 (epithelial membrane protein 1)
- FABP5 (fatty acid binding protein 5)
- FANCI (FA complementation group I)
- FEN1 (flap structure-specific endonuclease 1)
- FGFR3 (fibroblast growth factor receptor 3)
- FXYD3 (FXYD domain containing ion transport regulator 3)
- GINS1 (GINS complex subunit 1)
- GINS2 (GINS complex subunit 2)
- GSAP (gamma-secretase activating protein)
- HES1 (hes family bHLH transcription factor 1)
- HNMT (histamine N-methyltransferase)
- HSD17B2 (hydroxysteroid 17-beta dehydrogenase 2)
- ID2 (inhibitor of DNA binding 2)
- IER3 (immediate early response 3)
- IFI16 (interferon gamma inducible protein 16)
- IFITM3 (interferon induced transmembrane protein 3)
- IGFBP7 (insulin like growth factor binding protein 7)
- IL17RB (interleukin 17 receptor B)
- INAVA (innate immunity activator)
- JUN (Jun proto-oncogene, AP-1 transcription factor subunit)
- KCTD12 (potassium channel tetramerization domain containing 12)
- KLF4 (KLF transcription factor 4)
- KRT17 (keratin 17)
- MARCKSL1 (MARCKS like 1)
- MCM2 (minichromosome maintenance complex component 2)
- MCM3 (minichromosome maintenance complex component 3)
- MCM4 (minichromosome maintenance complex component 4)
- MCM5 (minichromosome maintenance complex component 5)
- MCM6 (minichromosome maintenance complex component 6)
- MCUB (mitochondrial calcium uniporter dominant negative subunit beta)
- MELK (maternal embryonic leucine zipper kinase)
- MMP7 (matrix metallopeptidase 7)
- MTHFD1 (methylenetetrahydrofolate dehydrogenase, cyclohydrolase and formyltetrahydrofolate synthetase 1)
- MUC16 (mucin 16, cell surface associated)
- MYC (MYC proto-oncogene, bHLH transcription factor)
- NR2F2 (nuclear receptor subfamily 2 group F member 2)
- OSBPL10 (oxysterol binding protein like 10)
- PCNA (proliferating cell nuclear antigen)
- PHLDA1 (pleckstrin homology like domain family A member 1)
- PLAT (plasminogen activator, tissue type)
- PLCB3 (phospholipase C beta 3)
- POLE2 (DNA polymerase epsilon 2, accessory subunit)
- PRIM1 (DNA primase subunit 1)
- PSPH (phosphoserine phosphatase)
- PXMP2 (peroxisomal membrane protein 2)
- QPCT (glutaminyl-peptide cyclotransferase)
- RAD51AP1 (RAD51 associated protein 1)
- RBBP8 (RB binding protein 8, endonuclease)
- RFC2 (replication factor C subunit 2)
- RFC4 (replication factor C subunit 4)
- RRM2 (ribonucleotide reductase regulatory subunit M2)
- SERPINB5 (serpin family B member 5)
- SNAI2 (snail family transcriptional repressor 2)
- SOX9 (SRY-box transcription factor 9)
- SPON1 (spondin 1)
- SPRY4 (sprouty RTK signaling antagonist 4)
- STEAP3 (STEAP3 metalloreductase)
- SYNJ2 (synaptojanin 2)
- TACSTD2 (tumor associated calcium signal transducer 2)
- TCN1 (transcobalamin 1)
- TK1 (thymidine kinase 1)
- TLCD3A (TLC domain containing 3A)
- TM4SF1 (transmembrane 4 L six family member 1)
- TRIB2 (tribbles pseudokinase 2)
- TRMT5 (tRNA methyltransferase 5)
- TYMS (thymidylate synthetase)
- UBR7 (ubiquitin protein ligase E3 component n-recognin 7)
- WNT5A (Wnt family member 5A)
- WSB2 (WD repeat and SOCS box containing 2)
- ZWINT (ZW10 interacting kinetochore protein)

Set: LJP005 HCC515 24H-radicicol-3.33
